# OTS-167

Organism: Homo sapiens
Source: Enrichr library LINCS L1000 Chem Pert Consensus Sigs
Set type: genes differentially expressed after treatment with a drug or compound
Resource: https://maayanlab.cloud/sigcom-lincs/#/Download

Up-regulated or higher (238):
ABCA2, ADAM28, AGT, AHCY, AHNAK2, AKR7A3, ALB, ANGPTL2, ANKRD10, ANO1, APH1A, APLP1, ARFIP2, ARPP19, ASPN, ASRGL1, ASXL1, ATG4B, ATP5F1D, ATP6AP1, AURKB, AZU1, BACE1, BACE2, BAP1,
BGN, BHLHE41, BIRC5, BLNK, BMP2, BRD2, BRD4, C1R, CAD, CAMLG, CAMTA2, CCNB1IP1, CCNL2, CD320, CHD1L, CHERP, CHI3L1, CLC, CLK4, COL3A1, CPSF1, CTSK, CXCL8, CXCL9, CYBA,
CYP27B1, DDIT3, DDX11, DDX21, DEFA4, DHFR, DVL3, ECM1, EEF1D, EFNB2, EGR1, EHD2, EIF5A, ELANE, ENPP2, EREG, ERGIC3, ESR1, FASN, FGF1, FGFR4, FOXM1, FRZB, GAS6, GCN1,
GOLGA8A, GOLGA8H, GPC1, GPM6B, GPNMB, GSDME, GUCY1A1, HDAC9, HDLBP, HLA-A, HLA-DOB, HLA-DQA1, HOMER3, HTRA1, ICMT, IDO1, IFI44L, IFRD2, IL1RN, IRAK1, ITGAE, JMJD6, KANK1, KCTD5, KLK10,
KMT2B, LETMD1, LST1, LTBP3, LZTS3, MAGT1, MALT1, MAN2C1, MAST2, MAST3, MATN2, MBP, MELK, MFAP5, MGAT4B, MGLL, MMP9, MT1E, MUC16, MXRA5, NBPF10, NDUFS8, NDUFV1, NID1, NISCH,
NKX2-2, NPDC1, NPIPA1, NSMF, NUCB1, NUP210, OBSL1, OGT, OLFML2A, OVGP1, P4HB, PABPC3, PABPC4, PARP2, PARP6, PAX6, PBLD, PBX3, PCLAF, PDGFRB, PDZD8, PHACTR4, PHKG2, PIDD1, PIGG,
PIGT, PIGZ, PILRB, PLS3, PLTP, PLXNA3, PLXNB1, POLE3, POSTN, PPFIA1, PPIF, PPRC1, PRKCSH, PRP4K, PRPF39, PRPF4, PRTN3, PTCH1, PTPRD, PXMP2, QDPR, RAD9A, RASSF1, RBM39, RBM6,
RELA, RETREG2, RPL10, RPL29, RPS5, RSRP1, SCG2, SCG5, SCGB2A1, SCGB2A2, SDF4, SEL1L3, SELENOW, SERPINE2, SFRP4, SFSWAP, SLC35F2, SLC5A6, SNRPA1, SNX1, SORBS3, SPATA20, SPINK1, SSR4, SST,
STX1A, SULF1, SYT11, TAF1D, TAPBP, TCERG1, TFEB, THBS2, TIMELESS, TIMM22, TMBIM6, TMEM164, TPD52, TPX2, TRAPPC2, TRPS1, TSPAN3, TSPAN7, TWIST1, UBR7, UPF3B, VAMP1, VCL, VCPKMT, WSB1,
XYLT1, ZBED2, ZBTB43, ZNF211, ZNF264, ZNF274, ZNF324, ZNF329, ZNF432, ZNF587, ZNF83, ZSWIM8, ZZEF1

Down-regulated or lower (247):
ACTA1, ADGRG2, ADH5, AKAP12, AKAP7, ALDH1A1, ALDH1A2, ALDH3A1, ALDH3A2, AMD1, AMIGO2, ANXA3, APOLD1, AQP3, ARG2, ARPC5, ASF1A, ASPH, ATP1B1, ATP5F1C, ATP6V0B, BAG2, BAG3, BET1, BIRC2,
BLVRA, BLVRB, BNIP3, BNIP3L, C1QA, C1QB, CD14, CD163, CD55, CEACAM5, CEACAM6, CEMIP2, CETN3, CFD, CHIC2, CHMP7, CIRBP, CLDN3, CLTC, CNIH4, CNN1, COMMD3, CREBL2, CREM, CSGALNACT1,
CST1, DCAF6, DES, DKK1, DLD, DLK1, DNAJA1, DNAJB1, DUSP1, DUSP4, DYNLT1, EFNA1, EPS8, ETS2, EXOC5, F13A1, F2RL1, FDFT1, FGF13, FGG, FHL2, FLRT3, FXYD2, FZD7, G3BP1,
GABARAPL1, GALE, GATA6, GCLM, GDF15, GLRX, GLRX3, GMPR, GNG11, GPRC5A, GSTA1, GSTA4, GTF2A2, GTF2H5, GULP1, GYG1, HCK, HDAC2, HDDC2, HES1, HMGCS1, HMOX1, HPF1, HSBP1, HSPA1A,
HSPB8, ID2, IDH1, IER3, IFT57, IGFBP1, IL6, IMPA2, INSIG1, ISG20, ITGA6, JUNB, KIF5B, KLF2, KLK3, KRT15, KRT18, KRT19, KRT81, LBR, LEF1, LEPROTL1, LIMCH1, LIMS1, LMO2,
LTF, LXN, MAGEA1, MAGEA12, MAGEA3, MAGEA6, MARCKS, MAT2A, MAT2B, MB, MBNL2, ME1, ME2, MET, MNAT1, MRPL18, MSMB, MSMO1, MTUS1, MYC, NDN, NDUFV2, NEDD9, NFIL3, NKX3-1,
NMD3, NMI, NMU, NREP, NRIP1, NUP37, ODC1, OPN3, OSR2, PALLD, PCP4, PDGFC, PEX3, PFKP, PHACTR2, PHF10, PHLDA1, PIGC, PIGP, PLCB1, PLN, POP4, PPP3CA, PREPL, PRKAR2B,
PRSS23, PSMA3, PSMB1, PSMC2, PSMG1, PTER, PTGDS, PTPN12, RAB1A, RAD23B, RARRES1, RBM38, RETREG1, REXO2, RGS2, RHOB, RIN2, RNASET2, S100P, SCCPDH, SERINC5, SERPINB9, SGK1, SLC12A2, SLC16A6,
SLC1A1, SLC25A4, SMPDL3A, SNX10, SOCS1, SOCS3, SOX4, STAMBP, STAR, STC1, SUCO, SVIL, SYT1, TACC2, TACSTD2, TBC1D4, TBP, TCAP, TCF12, TCP1, TFAP2C, TFDP2, TFPI, TGIF1, TLE1,
TM4SF1, TMEM100, TMEM165, TNFSF10, TPD52L1, TRIOBP, TSC22D1, TSG101, TSNAX, TSPAN8, TSPYL5, TTC1, TUBA1A, TWF2, TXNRD1, UFSP2, VAPA, VGLL4, WFDC2, WNT5A, WTAP, ZNF185
